Organism: Rattus norvegicus
Source: Enrichr library DrugMatrix
Set type: genes differentially expressed in rat or human cells and tissues after a compound
Resource: https://ntp.niehs.nih.gov/drugmatrix/

Up-regulated or higher (280):
Sgta, Nit2, Glul, Rps3a, Banf1, Mrps5, St3gal6, Dhtkd1, Orm1, Pklr, Arf5, Cp, Bmp1, Smpd1, Canx, Atp5pb, Hsd17b2, Acsl1, Serpini2, LOC120101643, Furin, Itih4, Snw1, Fgb, Zfp36l1,
Hmga2, Sigmar1, Cdip1, F5, Pon1, LOC685548, Cyp8b1, Cideb, Pola2, Eln, Cth, Agxt2, Id3, Eif3h, Xylb, Rnaset2, Rpl29, Dusp2, Ctsc, Pcyt2, Acp2, Nsa2, Aldh3a2, Fth1, Anp32a,
Plg, Gsta2, SULT1C1, Cyp2c6, RGD1564906, Hnrnpf, Nipsnap3a, Pdia4, Usf2, Capn15, RGD1561181, Dpys, Upb1, Plk2, Pkdcc, Enpp2, Slc38a3, Pfdn1, Pld2, Lyve1, Tsc22d1, Top1, Otc, Plpp3, C3,
Ergic1, Myh9, Nme2, Mgat3, Dapk1, Cebpa, Rpsa, Tacr1, Hpn, Perp, Tnf, Srsf5, Nqo1, UGT1A6, Aldh3a1, Hadh, Clta, Sccpdh, Atp5f1a, Cox18, Chst10, Pgm1, Hoga1, Ceacam1, Lcat,
Copb2, Nipsnap1, C1s, Dmgdh, Tpcn1, Thnsl2, Nfe2l2, Vps51, Prlr, Cyp2a2, Reep6, Tmed2, Pcmtd2, Secisbp2l, Tmbim6, Sdhd, Egfr, Bri3, Popdc2, Pyroxd2, Mtarc2, C4bpb, Zfyve21, G6pd, Cmpk1,
Acsl5, Amacr, Selenop, Zfhx4, Jade1, Ca3, Nr2f2, Zmynd8, Maf, Adora3, Slc27a2, Ephx1, Cbr4, Cyp1a1, Slc25a10, Avpr1a, Inhbe, Tat, Ppp2r1b, Ybx1, Slc25a3, Slc10a1, Unc5a, Map3k12, Hibadh,
Faap24, Lipc, Arf4, Mrfap1, Mrps31, Pecr, Echdc1, Galnt11, Cltc, Agl, Id2, Nptxr, Pnp, Rhoa, Sert1, Tnfrsf9, Rps17, Gldc, Kcna2, Scn4a, Zcchc7, Pdk2, Atp5mf, Cd74, Acly,
Comt, Mgmt, Ugt2b15, Hsd17b6, Hnrnpm, Acox2, Pgrmc1, Retsat, Dusp7, Ccnt2, Apoa1, Ccs, Col18a1, Npm1, Dynll2, Glod5, Klkb1, Hnrnpk, Hand1, HIST1H4B, Gstt3, Rnls, Nlrp6, Thada, Dnpep,
Ang, Akr1d1, Glyr1, Fndc3a, Serpina3m, Adam10, Pabir1, Echs1, Ebp, Clcn1, Hp, P4hb, Cpb2, Rdh7, Rrbp1, Cxxc5, Tspan12, Tmem9b, Fads1, Pgrmc2, Gfm1, Abcb11, Fabp1, Akr1c14, Mmp2,
Gnb1, Adi1, Apoe, Ddx6, Gadd45a, Polg, Scp2, Fah, Sparc, Sec11a, Lamtor2, Ghdc, Gstm1, Gsta3, Mtarc1, Luc7l2, Psma4, Gckr, Rida, Cyb5a, Pon2, Nlgn2, Nsdhl, Fetub, Sc5d, RT1-Da,
Csad, Mst1, CES5, Lman1, Larp4b, Kdelr1, Ca5a, Crot, Dars1, Asxl1, Fads2, Son, Msmo1, Wbp2, Acss2, Dram2, Haao, Emc3, Cxcl12, Rdh11, Cyp51, Kank1, Srsf11, Gls2, Abhd14b,
Ppdpf, Ddhd1, Cyp1a2, Aox1

Down-regulated or lower (320):
Aadat, Abcc2, Abhd8, Acaa2, Acadl, Acadm, Acadvl, Acsl4, Acy1, Adh1c, Adra2b, Adtrp, Agt, Ahcy, Akr1a1, Akr7a3, Alad, Alb, Aldh6a1, Ammecr1l, Anpep, Ap2m1, Apcs, Apoa2, Apoc1,
Arhgef19, Arid2, Arl8b, As3mt, Aspg, Atp5f1d, Atp5mc1, Atp5mc2, Atp5mc3, Atp6ap2, Azgp1, Baat, Babam2, Bkgd, Bnip3l, Bzw1, C13h1orf115, C18h18orf32, C2, C4bpa, Ccl6, Cd302, Cdh1, Cdh17, Cdo1,
Cdv3l1, Cfi, Cisd1, Cisd3, Clu, Cops4, Cox5a, Cpn1, Creg1, Creld2, Csrp1, Cstb, Ctsf, Cycs, Cyp2c11, Cyp2c22, Cyp2e1, Cyp2f4, Cyp3a18, Cyp3a23-3a1, Cyp3a9, Cyp4f6, Dcxr, Ddc, Depp1,
Dexi, Dgat2, Dio1, Dpagt1, Dstn, Dus1l, Echdc2, Eci3, Eef1b2, Ehhadh, Ei24, Eif2s1, Eif4g2, Eif5, Emc10, Enc1, Enpep, Enpp3, Erlin1, Esd, Ethe1, Exosc5, Fabp7, Fam111a, Fbp1,
Fbxo9, Fcgrt, Fcna, Fez2, Fmo1, Ftcd, G0s2, G3bp2, G6pc1, Gars1, Gbe1, Gc, Gck, Gclm, Gda, Gk, Gnmt, Gnpnat1, Gpat4, Grhpr, Gys2, Hacl1, Hadhb, Hal, Hao2,
Havcr1, Herpud1, HIAT1, Hmgn1, Hprt1, HSD3B, Hspa5, Hspa8, Hspb8, Hspe1, Ibsp, Icam1, Idi1, Inmt, Irak1, Isca2, Itih3, Ivns1abp, Kat2b, Kctd6, Kdelr2, Khk, Kti12, Lamp1, Ldha,
Ldhal1, LOC679725, Lrp1, Lrpprc, Lurap1l, Lypla2, Lyplal1, Mal2, Manf, Map2k5, Marchf6, Mcee, Mfsd2a, Mgat4b, Mgst1, Mif, Mogs, Mrps33, Msrb1, Naa60, Ndufb11, Ndufb5, Nek7, Nherf1, Nomo1,
Nop9, Notch2, Nr1h4, Nrep, Nudt4, Osbpl9, Pacc1, Pah, Papss2, Park7, Pcbp1, Pccb, Pck1, Pdia5, Pemt, Pex5, Pgam1, Pgk1, Phb2, Phlda3, Pigr, Plekhb1, Pnpla2, Ppa1, Prdx1,
Prdx4, Prelid1, Prkd3, Prodh1, Prodh2, Prph, Prr14l, Psma5, Psma6, Psmb3, Psmb7, Psmc1, Psmc2, Psmc4, Psme1, Pttg1ip, Qprt, Rack1, Rarres2, Rbp1, Rcbtb2, Rcl1, Rdh16, RGD1565157, RGD1565889,
Rnase4, Rnf10, Rpl10, Rpl10a, Rpl23, Rpl39, Rpl6, Rps11, Rps15, Rps19, Rps6, Rps8, Sar1b, Scarb1, Sdf2l1, Sdhb, Sds, Sec11c, Selenow, Sephs2, Serp1, Serpina11, Serpina3c, Serpina3n, Serpind1,
Serping1, Shfl, Shmt2, Slc16a1, Slc22a18, Slc22a7, Slc37a4, Slc38a2, Slc46a1, Slc66a2, Slpi, Smim14, Sod1, Spcs3, Spp2, Srd5a1, Srm, Stac3, Stmn1, Stradb, Sub1, Suclg1, Sult1e1, Sult2a1, Sumo3,
Swi5, Sypl1, Syvn1, Tagln2, Tbca, Tcp1, Tfrc, Tgoln2, Timm13, Timm23, Timm8a1, Tln2, Tm4sf4, Tmed7, Tmed9, Tmem14c, Tmem150a, Tmem176a, Tmem183a, Tmem205, Tmem256, Tmem50a, Tmem97, Tmt1a, Tob2,
Tomm22, Tprg1l, Tpt1, Tram1, Tsku, Ttc13, Tubb4b, Txn1, Ube2b, Ubl3, Ubqln1, Ugp2, Uqcrh, Urah, Use1, Vkorc1, Wfdc2, Ybx3, Zfand6, Zfp354a

Set: 3-Methylcholanthrene-300 mg/kg in CMC-Rat-Liver-5d
